Gene list: ORG-25935
Species: Homo sapiens
Database: Enrichr library LINCS L1000 Chem Pert Consensus Sigs
Set type: genes differentially expressed after treatment with a drug or compound
Resource: https://maayanlab.cloud/sigcom-lincs/#/Download

Up-regulated or higher (248):
ITGA8, EXT1, NDRG1, TIMP3, IKZF1, LPCAT1, SLC7A5, MPRIP, AUTS2, S100A8, KLK8, BCAM, SIRT3, SLC38A1, CD38, MNT, NFATC3, LMO4, RIN2, RRBP1, CYB561, TENT4A, SORL1, WDR7, TRIB2,
HEG1, KIF14, KLRK1, KLK10, GBP1, GRK5, ANKRD11, RHOB, FHOD3, PBX1, ETHE1, ALCAM, MYOF, NPR3, AMIGO2, NAT10, SNX7, SOCS1, NR2F1, BRD4, PEG3, SLAMF1, CKB, MZB1, PAFAH1B1,
CSF2RB, ANXA3, KIF11, MAGEA6, LTF, SCD, TOX, KCTD7, ADARB1, VCAM1, SLC24A3, JCHAIN, B4GALT5, CEACAM6, DPYSL3, CHI3L1, MAGEA3, S100P, IL2RG, STK39, ZNF318, GZMA, IL2RB, FAM107A, CEACAM8,
ANKRD27, TBX21, CORO1A, MEST, DAPK1, RCOR1, HMGCS1, IL1B, GATA2, SULF1, PRG2, CLC, FADS2, KLK12, PDGFRA, FNBP1, PSG5, PTGIS, TNFRSF21, CDH11, MEIS2, TNFRSF17, LBH, NBPF10, CACNA2D2,
PLEKHM1, TFAP2C, CLIP2, STON1, OLFM4, PTCH1, ALAS1, CRISPLD2, GEMIN4, RAB27A, AMPD3, DEFA4, AURKB, EMILIN1, MAPK1IP1L, TAF15, ALDH2, CXCL9, MS4A3, FBLN5, FXYD6, NCALD, TCL1A, GATA6, S100A12,
LIMCH1, CAMP, FTH1, ZMIZ1, F3, PLAGL2, TBC1D8, XCL1, LMNB1, ENC1, CST7, HLA-DQA1, CTNND1, ADGRL2, ETFB, SCNN1A, GPRC5A, GZMB, BIK, ZNF146, SMCO4, MYLK, TARP, CHD4, STAR,
LRRK1, PXDN, PDE4A, MARCKSL1, ITK, GALNT10, CD82, TIMM17B, BPI, SHB, ALOX5AP, PNMA8A, DDAH1, VPS37C, C7, LAPTM4B, TRAF1, SPRED2, NLRP2, LCK, MTERF3, PRTN3, PRKAR2B, CEACAM1, TNFAIP2,
SCPEP1, TNS3, LY96, JMJD6, MYB, ELANE, PTK7, LSS, RFTN1, KLK11, PMM2, GAB2, DDR2, ACTN4, MS4A1, NPC1, PAX5, ZNF423, C1S, ODC1, POU2AF1, FKBP9, BLVRB, KRT19, PPP1R13B,
DROSHA, PGGHG, CX3CL1, PAPSS2, RAB20, VAMP1, TP53I11, P2RY13, DLK1, ACTN1, FADD, SRD5A1, DLD, EFNB2, MMD, PLBD1, NANS, RESF1, WIPF1, TTC3, NKG7, DLGAP5, SERPINE2, PDGFD, VTCN1,
TRIB3, SLC16A5, FBXW2, BUB1B, GCNT3, IGLL1, ITM2C, CD8A, ICE1, NFASC, ALDH7A1, SS18, ISLR, TLE4, TUBB4B, NCAPD2, SLAMF7, EPX, G6PD, TMC5, RHOH, FUS, PAEP

Down-regulated or lower (246):
ABCG2, ACAT1, ACSBG1, ACYP2, AGT, AGTR1, AHR, AMACR, ANXA5, AP1S2, APOA1, APOA2, APOB, APOC2, APOM, AQP1, AQP3, ARG2, ARHGAP29, ARL6IP1, ASPA, ASPH, ASPN, ATP1A2, ATP1B3,
BAG3, BBOX1, BCHE, BMP7, BPHL, BTF3, C1QTNF3, CA2, CALCRL, CAMTA1, CAPN6, CASQ2, CAST, CCL8, CCNE2, CCNG1, CD36, CD99, CDH19, CDH2, CDKN2A, CGRRF1, CHD1, CHN2, CHRDL1,
CLCA4, CNBP, CNIH3, COL15A1, COL1A1, COL9A3, COPS2, COQ8A, CRYAB, CRYL1, CST1, CST3, CXCL12, CXCL14, CYTL1, DAXX, DCLK1, DEFA5, DIO1, DKK4, DNAJB4, DSC3, ECI2, EDN3, EDNRB,
EEF1A2, EIF3E, EIF3G, EIF4B, ELK3, ELOVL2, EMX2, ENPEP, EPS8, ERGIC3, ERVMER34-1, ESR1, F12, FABP5, FGF13, FGFR2, FKBP4, FRZB, FXR1, FXYD1, FZD6, GDF15, GGH, GNAS, GNG12,
GPC3, GPX3, GRB14, GRB7, GRIA2, GSN, GTPBP8, HAT1, HEY1, HMOX1, HOMER2, HSPA4, HSPA6, HSPB8, HTATIP2, IFI27, IFIT1, IFRD2, IL17RB, ITIH5, KCNJ16, KCNJ8, KCNN2, KRT6A, KRT6B,
LEMD3, LGALS3, LMBRD1, LRP4, LY6D, LYRM4, MAFB, METTL5, MKNK2, MMADHC, MPZL2, MSX1, MT1E, MT1F, MT1M, MYLIP, MYO1B, MYOT, NETO2, NMB, NPM1, NPY1R, NR4A2, NRN1, NSA2,
OPHN1, PCBP2, PCDH9, PCLAF, PDLIM4, PDZK1, PERP, PIK3CA, PIPOX, PLP1, PLP2, POSTN, PPP3CA, PRRG1, PSMD6, PTPRZ1, R3HDM4, RAB21, RAB38, RAB4A, RBKS, RCN2, REG3A, RELN, RETREG1,
RNF103, RNF128, RPL14, RPL36AL, RPS27L, RSL24D1, RWDD1, S100A10, S100A2, S100B, SAMD4A, SAR1B, SAT1, SCAND1, SCG3, SCML1, SDC2, SEC11A, SECTM1, SELENOT, SELENOW, SEMA6A, SERPINA1, SERPINA3, SERPINA6,
SERPINB3, SERPIND1, SERPINF1, SERPINI1, SFN, SLC30A1, SLC6A15, SMPDL3A, SMPX, SPATS2L, SPP1, SPRR1A, SPRR1B, SPRR3, SQOR, ST3GAL6, STAP2, STATH, STOM, TAC1, TACSTD2, TBC1D15, TBL1XR1, TENT5A, TFF1,
TFPI, TGFBI, TGIF1, THBD, TM4SF1, TMEM14B, TMEM255A, TMEM59, TMEM87A, TMT1A, TNC, TNFAIP6, TNNT1, TPD52L1, TPPP3, TTR, UCP2, UGT2B15, UGT2B28, USP3, ZBTB18
